Silenced gene: CIAO3
Species: Homo sapiens
Database: CM4AI KOLF21J CRISPRi Gene Perturbation Atlas, Harmonizome

Up-regulated genes (239):
ABHD15, ABTB1, ACOT12, ACSL5, ACTL10, ADAMTSL2, ADAT3, ADCY4, AGBL1, AGTR1, AKT2, ALDH8A1, ALLC, ANKRD55, API5, ARAP2, B3GNT8, BMP3, BNC1, BTK, C1orf167, CA6, CCL27, CCR6, CD1D,
CD28, CDK12, CELA2A, CEMIP, CEP164, CFAP100, CFAP206, CHODL, CHRFAM7A, CHRNA1, CIDEA, CIITA, CIMIP6, CLDN5, CLEC4G, CLEC5A, CLRN1, CNGA4, CPN2, CPSF4L, CR1, CRACDL, CRIP1, CXCR4, CYP1B1,
CYP26B1, DAPL1, DEFB134, DGAT2L6, DKK1, DNAH8, EIF2S3B, EIF3CL, ELL3, ENTPD2, ENTPD8, EPCIP, EPPIN, ERAP1, ETV2, F13A1, F2RL3, F7, FAM151A, FAM161A, FAM209A, FAM228A, FBXO3, FOLR1, FRMPD2,
FUT6, G6PD, GAR1, GATA1, GCAT, GCKR, GFRA1, GGT5, GJB5, GOLGA6B, GOLGA6C, GOLGA6L7, GOLGA8R, GPN2, GPR4, GRAP2, GRAPL, GSG1, GSTM5, H2BC3, HAO2, HHEX, HLX, HPS3, HRCT1,
HTR2B, HUS1B, IL12A, KCNJ8, KCTD4, KLF13, KLK12, KRTAP2-3, KSR1, LAMB3, LCN15, LHX3, LOC122539214, LRP1B, LRP2BP, LRRC17, LRRC3, LRRC36, LY96, LYG1, LYPLA1, MAG, MAGEB17, MAP2K1, MAP7D3,
MDFIC2, MFN2, MIA, MNX1, MRM3, MYBPC1, MYBPHL, NECAB2, NOD2, NRN1, NUDT17, NWD2, OGFR, OOSP1, OPRK1, OR14A2, OR2J2, OR52N4, OR52P1, OSGIN1, OTP, PABPC1L2B, PADI4, PAG1, PAX8,
PCDHA13, PCDHA5, PCDHAC1, PCDHB10, PCSK1, PEAR1, PECAM1, PHF24, PIGZ, PILRB, PKD2L1, PLAC8, PLCD4, PLEKHH3, PMS2, PNLIPRP1, PON1, POU5F2, PPP4R4, PRB4, PROB1, PROSER3, PRR20G, RAI2, RASA4B,
RGL1, RGS13, RNASE6, RORA, RORC, RPP14, RTL5, SAG, SERBP1, SFRP1, SFXN3, SGMS1, SHC4, SIGLEC16, SLC17A6, SLC23A1, SLC34A3, SLC35A3, SLC36A3, SLC5A7, SLX1B, SMIM17, SOX5, SPACA9, SPATA31H1,
SPATS1, SPINK14, SPN, SPX, SRRM4, STRC, STX11, TAB3, TAS2R41, TBC1D10C, TMC3, TMCO5A, TMEM121, TMEM243, TMEM270, TMPRSS11A, TNFSF13, TNNI1, TPH1, TPK1, TPSAB1, TPSB2, TRAM1L1, TRIM7, TSEN2,
TSPO2, TTBK1, UCN, USP50, XRN2, YTHDC2, ZBTB8B, ZC3H12D, ZNF148, ZNF385B, ZNF521, ZNF592, ZNF846, ZP1
